Gene set: MMP15
Species: Homo sapiens
Database: Harmonizome dataset CM4AI KOLF21J CRISPRi Gene Perturbation Atlas
Description: matrix metallopeptidase 15 (membrane-inserted). Proteins of the matrix metalloproteinase (MMP) family are involved in the breakdown of extracellular matrix in normal physiological processes, such as embryonic development, reproduction, and tissue remodeling, as well as in disease processes, such as arthritis and metastasis. Most MMP's are secreted as inactive proproteins which are activated when cleaved by extracellular proteinases. However, the protein encoded by this gene is a member of the membrane-type MMP (MT-MMP) subfamily; each member of this subfamily contains a potential transmembrane domain suggesting that these proteins are expressed at the cell surface rather than secreted. [provided by RefSeq, Jul 2008] (NCBI Entrez Gene Database, 4324)
Set type: gene perturbation
Association: gene-gene perturbation associations by differential expression of gene A following perturbation of gene B
Measurement: gene expression by RNA-seq

Increased expression (261):
ARHGDIG, TFEB, KLK6, CLCNKA, TMEM45B, CHRFAM7A, ARSH, OVOL3, MYBPC1, CLEC4G, PGAM4, PGAM2, TUBA3D, HSPB2, GSTT2B, PDE6C, EDN3, P2RY2, TBC1D3L, TRNP1, PRSS21, PLA2G5, SLC17A6, MINDY4B, GPR12,
WAS, EPHB3, NCCRP1, ITIH3, DNASE1L2, FGL2, TEX13B, TPBGL, PRDM1, AKR1C2, SERPINA11, SLC5A1, XPNPEP2, SHE, FGF21, ADGB, ITIH2, HLX, HES3, AIRE, CXCL1, TRPV5, ABCG4, GUCY2F, C3orf22,
OR2AJ1, SPNS2, GMNC, SLC30A4, B3GNT6, PTGS1, TNFRSF9, OR10A2, OSR2, UCP1, GFAP, LGALS2, RPE65, CA1, FABP12, SLC22A11, CIMIP7, STX11, ADRB1, ASB9, ASB5, MYEOV, COXFA4L3, DOK2, F5,
RPS27A, GATA3, MYH6, CYP21A2, GBP4, TEX53, SPEGNB, C1orf232, H3-7, SERTM2, CIBAR2, ODAPH, TAFA3, ODAD1, PTH1R, OSTN, RNF183, UGT2A1, MSX2, CALCA, GOLGA6L4, CFAP99, GDA, CCIN, STING1,
ACOT1, ISM2, GRXCR1, OR2AT4, CXCL16, LRIT3, LTB, STARD6, BARX1, S100G, MYOG, CREB3L3, SCRT2, SIM2, CACNA1S, ZIC4, HBA2, TDRD12, LRRC36, SMIM22, KRT17, FBXO47, ORM2, TCF21, ABCA13,
ITGB3, CRYBA1, MAEL, NUTM2A, PIK3C2G, LST1, PGR, ASTL, ZNF534, ZNF366, CATIP, FBP1, BPIFB3, SCML4, NOX1, TRADD, CD53, MAB21L2, MAB21L1, C11orf91, CCL15, CEBPE, RRH, ZNF132, PPP1R14C,
PPP1R14D, NACA2, CD28, APOL1, CNDP1, IL33, CNR2, GBX2, LRRC24, NLRP6, DKK2, MB, BTG4, PMCH, DBH, WFDC11, GOLGA8M, KRTAP4-7, RNASE6, BCL2A1, TSPAN19, PF4V1, ANKRD2, TSKS, CD8B,
CD8A, RHAG, GCM1, NYX, LYPD5, IL10RA, PRELP, PTPN7, TEX38, TMEM156, AQP3, RPS12, UQCRQ, NOL4L, STARD9, SLC18A2, SHFL, WWC1, KIF21A, MCOLN3, CAGE1, NAA30, EFHB, KIAA0930, FAT3,
C2CD3, EIF2S3, NOD2, EBF3, IHO1, TNFSF4, AUP1, FLYWCH1, AAGAB, RPL7A, IGSF1, MORF4L2, TIMM8A, INPP5A, OTUD7A, RCAN2, DYNLL2, TRPA1, SLC4A5, TMEM86B, PDE1B, WDR5, ARL3, GMFB, SCARB2,
SELENON, GON7, CDH23, CALD1, SMCHD1, RNPS1, HSPA13, CCZ1, ARMC9, RANBP1, PXDN, COG3, INO80C, MACROH2A1, DDX39A, MRPS16, CHRNA4, SP110, SRSF3, LYSMD4, SAP30BP, WDPCP, RRP8, LRRCC1, SGCZ,
ZBTB2, C1orf210, GDF11, PLN, RTRAF, VWDE, SNX15, THOP1, ZNF771, SERP1, ARF1

Decreased expression (140):
- CYP2B6 (cytochrome P450 family 2 subfamily B member 6)
- CNBD2 (cyclic nucleotide binding domain containing 2)
- PCLAF (PCNA clamp associated factor)
- SCN7A (sodium voltage-gated channel alpha subunit 7)
- PPDPF (pancreatic progenitor cell differentiation and proliferation factor)
- RORC (RAR related orphan receptor C)
- CDH9 (cadherin 9)
- GNG4 (G protein subunit gamma 4)
- CFAP74 (cilia and flagella associated protein 74)
- GJA5 (gap junction protein alpha 5)
- TBX22 (T-box transcription factor 22)
- CSPG4 (chondroitin sulfate proteoglycan 4)
- PRB2 (proline rich protein BstNI subfamily 2)
- LGALS7B (galectin 7B)
- EGFR (epidermal growth factor receptor)
- ETV2 (ETS variant transcription factor 2)
- LHX6 (LIM homeobox 6)
- GRM6 (glutamate metabotropic receptor 6)
- NPIPA5 (nuclear pore complex interacting protein family member A5)
- NLRP10 (NLR family pyrin domain containing 10)
- BRINP3 (BMP/retinoic acid inducible neural specific 3)
- ANGPTL7 (angiopoietin like 7)
- CC2D2B (coiled-coil and C2 domain containing 2B)
- SNAP29 (synaptosome associated protein 29)
- FSTL3 (follistatin like 3)
- ZEB2 (zinc finger E-box binding homeobox 2)
- NXPH3 (neurexophilin 3)
- CD1D (CD1d molecule)
- NLRC5 (NLR family CARD domain containing 5)
- LRP1B (LDL receptor related protein 1B)
- EPHA5 (EPH receptor A5)
- RASL11A (RAS like family 11 member A)
- USP49 (ubiquitin specific peptidase 49)
- CYP2C8 (cytochrome P450 family 2 subfamily C member 8)
- SLC2A2 (solute carrier family 2 member 2)
- PUS10 (pseudouridine synthase 10)
- WDR11 (WD repeat domain 11)
- EPOP (elongin BC and polycomb repressive complex 2 associated protein)
- TAPBPL (TAP binding protein like)
- RPS21-DT (RPS21 divergent transcript)
- SMIM38 (small integral membrane protein 38)
- KLF5 (KLF transcription factor 5)
- OLA1 (Obg like ATPase 1)
- AKNAD1 (AKNA domain containing 1)
- ADGRG1 (adhesion G protein-coupled receptor G1)
- C12orf57 (chromosome 12 open reading frame 57)
- UTS2B (urotensin 2B)
- ZNF554 (zinc finger protein 554)
- SRSF12 (serine and arginine rich splicing factor 12)
- IL15RA (interleukin 15 receptor subunit alpha)
- FAM86B1 (family with sequence similarity 86 member B1 (gene/pseudogene))
- ATG16L1 (autophagy related 16 like 1)
- POM121C (POM121 transmembrane nucleoporin C)
- PRPF40B (pre-mRNA processing factor 40B)
- POFUT1 (protein O-fucosyltransferase 1)
- PCYT2 (phosphate cytidylyltransferase 2, ethanolamine)
- BLCAP (BLCAP apoptosis inducing factor)
- RAD54L (RAD54 like)
- NPAS3 (neuronal PAS domain protein 3)
- SSBP2 (single stranded DNA binding protein 2)
- CYTH3 (cytohesin 3)
- EPB41L2 (erythrocyte membrane protein band 4.1 like 2)
- ANKRD54 (ankyrin repeat domain 54)
- SCN8A (sodium voltage-gated channel alpha subunit 8)
- TMEM163 (transmembrane protein 163)
- AFAP1L2 (actin filament associated protein 1 like 2)
- ALG3 (ALG3 alpha-1,3- mannosyltransferase)
- GCAT (glycine C-acetyltransferase)
- RASGEF1A (RasGEF domain family member 1A)
- CACNA1C (calcium voltage-gated channel subunit alpha1 C)
- ADGRB3 (adhesion G protein-coupled receptor B3)
- SUPT20H (SPT20 homolog, SAGA complex component)
- RAF1 (Raf-1 proto-oncogene, serine/threonine kinase)
- KIAA0513 (KIAA0513)
- RELT (RELT TNF receptor)
- ELMOD2 (ELMO domain containing 2)
- PSMF1 (proteasome inhibitor subunit 1)
- DISP2 (dispatched RND transporter family member 2)
- IGF2BP1 (insulin like growth factor 2 mRNA binding protein 1)
- NIPBL (NIPBL cohesin loading factor)
- C1GALT1 (core 1 synthase, glycoprotein-N-acetylgalactosamine 3-beta-galactosyltransferase 1)
- AGO1 (argonaute RISC component 1)
- AMPH (amphiphysin)
- SLC39A14 (solute carrier family 39 member 14)
- MDH1 (malate dehydrogenase 1)
- CCNT2 (cyclin T2)
- CALN1 (calneuron 1)
- PLEKHD1 (pleckstrin homology and coiled-coil domain containing D1)
- PPEF1 (protein phosphatase with EF-hand domain 1)
- IQCC (IQ motif containing C)
- SPDYE16 (speedy/RINGO cell cycle regulator family member E16)
- PRPF18 (pre-mRNA processing factor 18)
- APPBP2 (amyloid beta precursor protein binding protein 2)
- AP4E1 (adaptor related protein complex 4 subunit epsilon 1)
- IP6K2 (inositol hexakisphosphate kinase 2)
- RALGAPB (Ral GTPase activating protein non-catalytic subunit beta)
- MGAT5 (alpha-1,6-mannosylglycoprotein 6-beta-N-acetylglucosaminyltransferase)
- COL14A1 (collagen type XIV alpha 1 chain)
- DEPTOR (DEP domain containing MTOR interacting protein)
- CAMSAP1 (calmodulin regulated spectrin associated protein 1)
- MMP15 (matrix metallopeptidase 15)
- CDK5RAP1 (CDK5RAP1 mitochondrial tRNA methylthiotransferase)
- PDE4B (phosphodiesterase 4B)
- GTF2H3 (general transcription factor IIH subunit 3)
- SLC37A1 (solute carrier family 37 member 1)
- UBE2Q1 (ubiquitin conjugating enzyme E2 Q1)
- GABBR1 (gamma-aminobutyric acid type B receptor subunit 1)
- LBH (LBH regulator of Wnt signaling pathway)
- MICALL1 (MICAL like 1)
- AK9 (adenylate kinase 9)
- IFFO2 (intermediate filament family orphan 2)
- RETREG1 (reticulophagy regulator 1)
- ZNF77 (zinc finger protein 77)
- LIN54 (lin-54 DREAM MuvB core complex component)
- RTBDN (retbindin)
- SERF1A (small EDRK-rich factor 1A)
- SKAP1 (src kinase associated phosphoprotein 1)
- SMCO2 (single-pass membrane protein with coiled-coil domains 2)
- CALR3 (calreticulin 3)
- FPR3 (formyl peptide receptor 3)
- SURF1 (SURF1 cytochrome c oxidase assembly factor)
- IL17RB (interleukin 17 receptor B)
- ALDH9A1 (aldehyde dehydrogenase 9 family member A1)
- CHSY1 (chondroitin sulfate synthase 1)
- RHOB (ras homolog family member B)
- CRAMP1 (cramped chromatin regulator 1)
- CYP2U1 (cytochrome P450 family 2 subfamily U member 1)
- CLPTM1 (CLPTM1 regulator of GABA type A receptor forward trafficking)
- ZHX1 (zinc fingers and homeoboxes 1)
- CCDC126 (coiled-coil domain containing 126)
- ZNF740 (zinc finger protein 740)
- ACBD6 (acyl-CoA binding domain containing 6)
- ATP9A (ATPase phospholipid transporting 9A)
- CHD3 (chromodomain helicase DNA binding protein 3)
- FBXO32 (F-box protein 32)
- PEAK1 (pseudopodium enriched atypical kinase 1)
- SLC6A16 (solute carrier family 6 member 16)
- VDR (vitamin D receptor)
- APTX (aprataxin)
- IDO1 (indoleamine 2,3-dioxygenase 1)
